# CPC016 A549 24H-wortmannin-10.0

Organism: Homo sapiens
Source: Enrichr library LINCS L1000 Chem Pert
Set type: genes differentially expressed after treatment with a drug or compound
Resource: https://clue.io/

Up-regulated or higher (52):
- ELP4 (elongator acetyltransferase complex subunit 4)
- ADM (adrenomedullin)
- APEX1 (apurinic/apyrimidinic endodeoxyribonuclease 1)
- CD24 (CD24 molecule)
- BHLHE40 (basic helix-loop-helix family member e40)
- DDX31 (DEAD-box helicase 31)
- ASPN (asporin)
- TMED10 (transmembrane p24 trafficking protein 10)
- DPT (dermatopontin)
- HEXB (hexosaminidase subunit beta)
- RAD50 (RAD50 double strand break repair protein)
- CHD5 (chromodomain helicase DNA binding protein 5)
- SIGLEC8 (sialic acid binding Ig like lectin 8)
- CLEC10A (C-type lectin domain containing 10A)
- CLCNKB (chloride voltage-gated channel Kb)
- FERMT2 (FERM domain containing kindlin 2)
- SYNRG (synergin gamma)
- CYP2A7P1 (cytochrome P450 family 2 subfamily A member 7 pseudogene 1)
- NOP14-AS1 (NOP14 antisense RNA 1)
- SPICE1 (spindle and centriole associated protein 1)
- HNRNPD (heterogeneous nuclear ribonucleoprotein D)
- FBXO24 (F-box protein 24)
- ASCL1 (achaete-scute family bHLH transcription factor 1)
- RAC2 (Rac family small GTPase 2)
- HERC5 (HECT and RLD domain containing E3 ubiquitin protein ligase 5)
- FDFT1 (farnesyl-diphosphate farnesyltransferase 1)
- LMO4 (LIM domain only 4)
- ABI2 (abl interactor 2)
- HIGD1A (HIG1 hypoxia inducible domain family member 1A)
- CNPPD1 (cyclin Pas1/PHO80 domain containing 1)
- LHCGR (luteinizing hormone/choriogonadotropin receptor)
- ALDH1L1 (aldehyde dehydrogenase 1 family member L1)
- ABCA5 (ATP binding cassette subfamily A member 5)
- CEP76 (centrosomal protein 76)
- HEMK1 (HemK methyltransferase 1, mitochondrial release factors N(5)-glutamine)
- CCL17 (C-C motif chemokine ligand 17)
- ALG12 (ALG12 alpha-1,6-mannosyltransferase)
- ATP6V0C (ATPase H+ transporting V0 subunit c)
- CLASP2 (cytoplasmic linker associated protein 2)
- ATXN10 (ataxin 10)
- ACTB (actin beta)
- FUBP1 (far upstream element binding protein 1)
- EIF3A (eukaryotic translation initiation factor 3 subunit A)
- MISP (mitotic spindle positioning)
- CLDND1 (claudin domain containing 1)
- GTF3C1 (general transcription factor IIIC subunit 1)
- ATF2 (activating transcription factor 2)
- ABCA6 (ATP binding cassette subfamily A member 6)
- BMAL1 (basic helix-loop-helix ARNT like 1)
- SYNE2 (spectrin repeat containing nuclear envelope protein 2)
- FRS2 (fibroblast growth factor receptor substrate 2)
- AAK1 (AP2 associated kinase 1)

Down-regulated or lower (71):
UBE3B GUCY1A2 PSME2 TENT5A HROB CDHR1 GRID2 PTGS1 CES3 DHRS2 CNOT8 CLDN9 STAT5B GPLD1 ADAM5 ZNF862 CENPA ATP6V1D BAD ASRGL1 ASB1 WASF3 LAGE3 GMIP KAT7
MYL9 ASXL1 GRIN2C EIF4EBP1 GFI1B FERMT2 BABAM2 DEGS1 OR10J1 SNCA DLX4 ARIH2 JMJD6 GPX7 RBM15B CEP135 SMC4 PRB1 RFC2 ACOT13 TIMM17B GNAS CACNA1I GABRG2 ELF5
NOP14-AS1 SATB1 SLC27A3 IL1B GNPDA1 KXD1 DUSP3 ZC2HC1C CD84 PGRMC1 DAXX TFDP1 PRY ACTR5 PAFAH1B3 ADCK2 FGFR2 ACTB INPP1 HHEX KHDRBS3
